Organism: Homo sapiens
Source: Harmonizome dataset Tahoe Therapeutics Tahoe 100M Perturbation Atlas
Set type: drug perturbation
Association: gene-drug perturbation associations by differential expression of gene following drug perturbation
Measurement: gene expression by RNA-seq

Increased expression (100):
- TIMP3 (TIMP metallopeptidase inhibitor 3)
- FLNB (filamin B)
- SLC35F3 (solute carrier family 35 member F3)
- PLEC (plectin)
- MTSS1 (MTSS I-BAR domain containing 1)
- TRIO (trio Rho guanine nucleotide exchange factor)
- GRB10 (growth factor receptor bound protein 10)
- IL1RAPL1 (interleukin 1 receptor accessory protein like 1)
- LMO7 (LIM domain 7)
- MEF2A (myocyte enhancer factor 2A)
- PHLDB2 (pleckstrin homology like domain family B member 2)
- KCNMA1 (potassium calcium-activated channel subfamily M alpha 1)
- PODXL (podocalyxin like)
- PSD3 (pleckstrin and Sec7 domain containing 3)
- KRT6A (keratin 6A)
- SULF1 (sulfatase 1)
- MEGF6 (multiple EGF like domains 6)
- LAMA5 (laminin subunit alpha 5)
- PALM2AKAP2 (PALM2 and AKAP2 fusion)
- ANO1 (anoctamin 1)
- RAI14 (retinoic acid induced 14)
- ADAMTS16 (ADAM metallopeptidase with thrombospondin type 1 motif 16)
- FUT8 (fucosyltransferase 8)
- ANKRD11 (ankyrin repeat domain 11)
- MYH9 (myosin heavy chain 9)
- PCBP2 (poly(rC) binding protein 2)
- EXT1 (exostosin glycosyltransferase 1)
- MAP4K4 (mitogen-activated protein kinase kinase kinase kinase 4)
- HIVEP3 (HIVEP zinc finger 3)
- EZR (ezrin)
- NCOR2 (nuclear receptor corepressor 2)
- ASAP2 (ArfGAP with SH3 domain, ankyrin repeat and PH domain 2)
- SLC2A1 (solute carrier family 2 member 1)
- KIAA1671 (KIAA1671)
- TSC22D1 (TSC22 domain family member 1)
- ENO1 (enolase 1)
- CD55 (CD55 molecule (Cromer blood group))
- MYO10 (myosin X)
- KCNK1 (potassium two pore domain channel subfamily K member 1)
- NRCAM (neuronal cell adhesion molecule)
- PTPRJ (protein tyrosine phosphatase receptor type J)
- LAMC2 (laminin subunit gamma 2)
- HSPG2 (heparan sulfate proteoglycan 2)
- FOXO1 (forkhead box O1)
- DHFR (dihydrofolate reductase)
- B4GALT5 (beta-1,4-galactosyltransferase 5)
- MBOAT2 (membrane bound glycerophospholipid O-acyltransferase 2)
- PGK1 (phosphoglycerate kinase 1)
- LGR4 (leucine rich repeat containing G protein-coupled receptor 4)
- LAMC1 (laminin subunit gamma 1)
- ITGB4 (integrin subunit beta 4)
- ZMIZ1 (zinc finger MIZ-type containing 1)
- ZEB1 (zinc finger E-box binding homeobox 1)
- AKAP13 (A-kinase anchoring protein 13)
- RPL3 (ribosomal protein L3)
- MCL1 (MCL1 apoptosis regulator, BCL2 family member)
- ESYT2 (extended synaptotagmin 2)
- PDLIM5 (PDZ and LIM domain 5)
- PLEKHG5 (pleckstrin homology and RhoGEF domain containing G5)
- ADAM10 (ADAM metallopeptidase domain 10)
- SCD (stearoyl-CoA desaturase)
- SULF2 (sulfatase 2)
- ZFP36L1 (ZFP36 like 1 zinc finger CCCH-type)
- AHNAK (AHNAK nucleoprotein)
- MACF1 (microtubule actin crosslinking factor 1)
- DGKD (diacylglycerol kinase delta)
- PPARG (peroxisome proliferator activated receptor gamma)
- TINAGL1 (tubulointerstitial nephritis antigen like 1)
- DDX60L (DExD/H-box 60 like)
- ITGA3 (integrin subunit alpha 3)
- AMOTL1 (angiomotin like 1)
- APP (amyloid beta precursor protein)
- FTH1 (ferritin heavy chain 1)
- NAV2 (neuron navigator 2)
- TPM4 (tropomyosin 4)
- KRT5 (keratin 5)
- WNT7B (Wnt family member 7B)
- TNS3 (tensin 3)
- RPS18 (ribosomal protein S18)
- ZC3HAV1 (zinc finger CCCH-type containing, antiviral 1)
- KRT17 (keratin 17)
- ABTB2 (ankyrin repeat and BTB domain containing 2)
- PPP1R15A (protein phosphatase 1 regulatory subunit 15A)
- F3 (coagulation factor III, tissue factor)
- PDE4D (phosphodiesterase 4D)
- SYNJ2 (synaptojanin 2)
- POTEF (POTE ankyrin domain family member F)
- MXRA5 (matrix remodeling associated 5)
- SLC20A1 (solute carrier family 20 member 1)
- ECE1 (endothelin converting enzyme 1)
- DDAH1 (dimethylarginine dimethylaminohydrolase 1)
- BCAR3 (BCAR3 adaptor protein, NSP family member)
- KRT14 (keratin 14)
- GNPDA1 (glucosamine-6-phosphate deaminase 1)
- HSP90AB1 (heat shock protein 90 alpha family class B member 1)
- NFATC2 (nuclear factor of activated T cells 2)
- ANXA11 (annexin A11)
- MPRIP (myosin phosphatase Rho interacting protein)
- SLCO4A1 (solute carrier organic anion transporter family member 4A1)
- ATP2B4 (ATPase plasma membrane Ca2+ transporting 4)

Decreased expression (100):
- GAPDH (glyceraldehyde-3-phosphate dehydrogenase)
- TPT1 (tumor protein, translationally-controlled 1)
- RPS6 (ribosomal protein S6)
- RPS21 (ribosomal protein S21)
- CLU (clusterin)
- ERC2 (ELKS/RAB6-interacting/CAST family member 2)
- NDRG1 (N-myc downstream regulated 1)
- TMSB4X (thymosin beta 4 X-linked)
- RPLP2 (ribosomal protein lateral stalk subunit P2)
- RPS2 (ribosomal protein S2)
- IGF2 (insulin like growth factor 2)
- RPS8 (ribosomal protein S8)
- ITGA2 (integrin subunit alpha 2)
- OSMR (oncostatin M receptor)
- CANX (calnexin)
- ASPH (aspartate beta-hydroxylase)
- MT2A (metallothionein 2A)
- ANKHD1 (ankyrin repeat and KH domain containing 1)
- FN1 (fibronectin 1)
- RBM39 (RNA binding motif protein 39)
- CAV1 (caveolin 1)
- RPL8 (ribosomal protein L8)
- KTN1 (kinectin 1)
- STAU1 (staufen double-stranded RNA binding protein 1)
- RPLP1 (ribosomal protein lateral stalk subunit P1)
- AKAP9 (A-kinase anchoring protein 9)
- MYO9A (myosin IXA)
- RIN2 (Ras and Rab interactor 2)
- ANLN (anillin, actin binding protein)
- GOLGA4 (golgin A4)
- ARRDC3 (arrestin domain containing 3)
- NAMPT (nicotinamide phosphoribosyltransferase)
- NUCKS1 (nuclear casein kinase and cyclin dependent kinase substrate 1)
- NIPBL (NIPBL cohesin loading factor)
- RPS24 (ribosomal protein S24)
- PTPN13 (protein tyrosine phosphatase non-receptor type 13)
- RPL7 (ribosomal protein L7)
- RPS13 (ribosomal protein S13)
- RPL11 (ribosomal protein L11)
- RPL7A (ribosomal protein L7a)
- PIBF1 (progesterone immunomodulatory binding factor 1)
- ARL6IP1 (ARL6 interacting reticulophagy regulator 1)
- MBNL2 (muscleblind like splicing regulator 2)
- MBNL1 (muscleblind like splicing regulator 1)
- PDGFB (platelet derived growth factor subunit B)
- MAP1LC3B (microtubule associated protein 1 light chain 3 beta)
- JMJD1C (jumonji domain containing 1C)
- HSP90B1 (heat shock protein 90 beta family member 1)
- RPS25 (ribosomal protein S25)
- LOC112694756 (uncharaterized LOC112694756)
- BZW2 (basic leucine zipper and W2 domains 2)
- ARID4B (AT-rich interaction domain 4B)
- GOLGB1 (golgin B1)
- TAF1D (TATA-box binding protein associated factor, RNA polymerase I subunit D)
- TM4SF1 (transmembrane 4 L six family member 1)
- WSB1 (WD repeat and SOCS box containing 1)
- EIF1 (eukaryotic translation initiation factor 1)
- NFAT5 (nuclear factor of activated T cells 5)
- VDAC1 (voltage dependent anion channel 1)
- IL6ST (interleukin 6 cytokine family signal transducer)
- S100A9 (S100 calcium binding protein A9)
- CUL4B (cullin 4B)
- ARHGAP29 (Rho GTPase activating protein 29)
- ETS2 (ETS proto-oncogene 2, transcription factor)
- DSTN (destrin, actin depolymerizing factor)
- HM13 (histocompatibility minor 13)
- S100A10 (S100 calcium binding protein A10)
- KDM2A (lysine demethylase 2A)
- SERINC3 (serine incorporator 3)
- AP2B1 (adaptor related protein complex 2 subunit beta 1)
- PRELID2 (PRELI domain containing 2)
- MTPN (myotrophin)
- IFI16 (interferon gamma inducible protein 16)
- LIFR (LIF receptor subunit alpha)
- RPL37A (ribosomal protein L37a)
- PRKRIP1 (PRKR interacting protein 1)
- VMP1 (vacuole membrane protein 1)
- RSRP1 (arginine and serine rich protein 1)
- P4HA1 (prolyl 4-hydroxylase subunit alpha 1)
- CBFA2T2 (CBFA2/RUNX1 partner transcriptional co-repressor 2)
- KLF5 (KLF transcription factor 5)
- RPS27A (ribosomal protein S27a)
- DPM1 (dolichyl-phosphate mannosyltransferase subunit 1, catalytic)
- PIK3C2A (phosphatidylinositol-4-phosphate 3-kinase catalytic subunit type 2 alpha)
- SLC25A37 (solute carrier family 25 member 37)
- ANKRD12 (ankyrin repeat domain 12)
- RPL27A (ribosomal protein L27a)
- TNFRSF10D (TNF receptor superfamily member 10d)
- HLA-B (major histocompatibility complex, class I, B)
- TTC17 (tetratricopeptide repeat domain 17)
- RB1 (RB transcriptional corepressor 1)
- HIP1 (huntingtin interacting protein 1)
- CLTC (clathrin heavy chain)
- RPL26 (ribosomal protein L26)
- SPATS2L (spermatogenesis associated serine rich 2 like)
- TOP2A (DNA topoisomerase II alpha)
- RPLP0 (ribosomal protein lateral stalk subunit P0)
- TPX2 (TPX2 microtubule nucleation factor)
- IRF2BP2 (interferon regulatory factor 2 binding protein 2)
- METTL15 (methyltransferase 15, mitochondrial 12S rRNA N4-cytidine)

Gene list: Dapagliflozin ((2S)-1,2-propanediol, hydrate)_Hs 766T
Dapagliflozin ((2S)-1,2-propanediol, hydrate) perturbation in Hs 766T cell line (Tahoe Therapeutics)
